Set: BRD-A06929388_-666_A375_6.0_h_10.0_um
Species: Homo sapiens
Database: Harmonizome dataset LINCS L1000 CMAP Signatures of Differentially Expressed Genes for Small Molecules
Set type: small molecule perturbation
Association: gene-small molecule associations by differential expression of gene following small molecule perturbation
Measurement: gene expression by L1000 assay

Increased expression (164):
1060P11.3, ACKR3, ADM, ADRB2, AHNAK2, AKR1C1, AMDHD2, ANKRD10, ARHGEF2, ASNS, ASPN, ASS1, ATF3, ATF4, ATP2B1, BAG3, BTG1, BTG3, CAPN6, CD55, CD9, CDKN1A, CEBPB, CHI3L2, CHIC2,
CLIC4, CLU, COL6A2, CRYAB, CXCL8, DDIT3, DDIT4, DNAJB1, DNAJB2, DSG3, DSP, DST, DUSP1, DUSP5, EGR3, EMP1, EPS8, ETS1, EZR, FAS, FHL2, FOSL2, GADD45A, GADD45B, GEM,
H2BC12, HBEGF, HCAR3, HERPUD1, HMGCS1, HMOX1, HOMER3, HSPA1A, HSPA6, HSPB8, HSPH1, IER5, IL1R2, IL6, INSIG1, ISG20, JUN, JUNB, JUND, KCNJ2, KCNK1, KLF4, KLF6, KRT14, KRT15,
KRT16, KRT17, KRT5, KRT6A, KRT6B, LAMB3, LAMC2, LDLR, LYPD3, MAFB, MAFF, MAP4K4, MBOAT7, MMP1, MMP11, MMP3, MT1E, MT1G, MT1M, MT1X, MUC5B, MYC, NAMPT, NCF2, NCOA3,
NEFL, NFE2L1, NFIL3, NIT1, NUPR1, OPN3, P4HA2, PAPSS2, PDGFA, PELI1, PHLDA1, PHLDA2, PI3, PKP1, PLAUR, PMAIP1, PPP1R15A, PYCR1, RELB, RGS2, RHOB, RIOK3, RND3, RNMT, RUBCNL,
S100A11, S100A2, S100P, SERPINA3, SERPINB2, SERPINB5, SERPINH1, SERTAD2, SFN, SLC1A4, SLC2A3, SLC7A11, SLPI, SNX11, SPAG9, SPINK5, SPP1, SPRR1A, SPRR1B, SPRR2B, SQSTM1, STC2, TLCD3A, TNC, TNFRSF10B,
TP63, TRIB1, TRIB3, TRIM29, TUFT1, TXNL4B, TXNRD1, UAP1, UPP1, WSB1, XBP1, ZFP36, ZFP36L1, ZFP36L2

Decreased expression (78):
- PTGDS (prostaglandin D2 synthase)
- SCNN1A (sodium channel epithelial 1 subunit alpha)
- CDK1 (cyclin dependent kinase 1)
- AURKA (aurora kinase A)
- RRM2 (ribonucleotide reductase regulatory subunit M2)
- NR2F1 (nuclear receptor subfamily 2 group F member 1)
- SKAP2 (src kinase associated phosphoprotein 2)
- RHOBTB3 (Rho related BTB domain containing 3)
- RBP1 (retinol binding protein 1)
- MLEC (malectin)
- CCNA2 (cyclin A2)
- FEN1 (flap structure-specific endonuclease 1)
- FABP4 (fatty acid binding protein 4)
- PTTG1 (PTTG1 regulator of sister chromatid separation, securin)
- DUOX2 (dual oxidase 2)
- CADPS2 (calcium dependent secretion activator 2)
- CALD1 (caldesmon 1)
- CCNB2 (cyclin B2)
- BTBD3 (BTB domain containing 3)
- CCNB1 (cyclin B1)
- TOP2A (DNA topoisomerase II alpha)
- ALDH1A1 (aldehyde dehydrogenase 1 family member A1)
- ARHGDIB (Rho GDP dissociation inhibitor beta)
- GRWD1 (glutamate rich WD repeat containing 1)
- EHF (ETS homologous factor)
- ID1 (inhibitor of DNA binding 1)
- NRP1 (neuropilin 1)
- NPY (neuropeptide Y)
- ASCL1 (achaete-scute family bHLH transcription factor 1)
- LGALS3BP (galectin 3 binding protein)
- KIF2C (kinesin family member 2C)
- INSM1 (INSM transcriptional repressor 1)
- TM4SF1 (transmembrane 4 L six family member 1)
- CDCA8 (cell division cycle associated 8)
- WT1 (WT1 transcription factor)
- SCARB2 (scavenger receptor class B member 2)
- CFI (complement factor I)
- CHGB (chromogranin B)
- THBS1 (thrombospondin 1)
- CIRBP (cold inducible RNA binding protein)
- KIF20A (kinesin family member 20A)
- ARHGAP29 (Rho GTPase activating protein 29)
- CXCL13 (C-X-C motif chemokine ligand 13)
- CXCL9 (C-X-C motif chemokine ligand 9)
- SLC44A4 (solute carrier family 44 member 4)
- PEG10 (paternally expressed 10)
- NPTX2 (neuronal pentraxin 2)
- MEIS1 (Meis homeobox 1)
- TIMM9 (translocase of inner mitochondrial membrane 9)
- EREG (epiregulin)
- IGFBP7 (insulin like growth factor binding protein 7)
- GTPBP8 (GTP binding protein 8)
- CCNF (cyclin F)
- IGKV4-1 (immunoglobulin kappa variable 4-1)
- GIMAP4 (GTPase, IMAP family member 4)
- CPVL (carboxypeptidase vitellogenic like)
- H4C3 (H4 clustered histone 3)
- BMI1 (BMI1 proto-oncogene, polycomb ring finger)
- IGF1 (insulin like growth factor 1)
- IER3 (immediate early response 3)
- KPNA2 (karyopherin subunit alpha 2)
- CYTIP (cytohesin 1 interacting protein)
- LAMB1 (laminin subunit beta 1)
- C7 (complement C7)
- DLGAP5 (DLG associated protein 5)
- B3GNT1
- CDC20 (cell division cycle 20)
- COASY (Coenzyme A synthase)
- MECOM (MDS1 and EVI1 complex locus)
- MAN1A2 (mannosidase alpha class 1A member 2)
- ADD3 (adducin 3)
- PODXL (podocalyxin like)
- RARRES1 (retinoic acid receptor responder 1)
- FLRT2 (fibronectin leucine rich transmembrane protein 2)
- ERBB3 (erb-b2 receptor tyrosine kinase 3)
- LAPTM4B (lysosomal protein transmembrane 4 beta)
- PSRC1 (proline and serine rich coiled-coil 1)
- CENPA (centromere protein A)
